Organism: Homo sapiens
Source: Enrichr library RNAseq Automatic GEO Signatures Human
Set type: genes differentially expressed between conditions of a GEO RNA-seq study

Up-regulated or higher (250):
ABCD4, AC005943.2, ACOX2, ADIPOR1, AGPAT5, AHSA2P, AK3, AKT1, ALDOC, ALKBH6, ALS2CL, ALYREF, ARHGEF25, ARL5A, ARPIN, ARPIN-AP3S2, ATP6V0A2, ATP9A, BDH1, BRAT1, BRI3BP, BTD, C19orf48P, C3orf18, C3orf80,
C4BPA, C5, CA2, CALR, CALU, CCNE1, CD99L2, CDH1, CENPM, CES2, CHAC1, CHDH, CIDEC, CNPY4, CP, CREB3L4, CRELD1, CSPG5, CYP26B1, D2HGDH, DACT2, DDIT4, DENND1C, DHCR24, DHCR7,
DHTKD1, DIPK1B, DNAJC22, DNAJC3, DNAJC9, DNASE2, DOK1, DSN1, EARS2, EBP, EFCAB14, ERG28, ERLIN2, ERMAP, EXOSC2, FADS1, FADS2, FAM174A, FAM199X, FAM20B, FAM81A, FDPS, FGFR4, FKBP2, FLT4,
FOXO4, FOXRED1, FRAT1, G3BP2, GALNT11, GALNT4, GATD1, GCH1, GFOD3P, GGCT, GINS2, GLTP, GMCL1, GOLGA2, GPT2, GTF2IP4, H2AC12, H2AC14, H2AC16, H2AX, H2AZ1, H2BC10, H2BC13, H2BC26, H2BC6,
H2BP1, H2BP2, H3C1, H3C10, H3C7, H4C1, H4C14, H4C9, H6PD, HFE, HILPDA, HLA-DMA, HLA-DMB, HSD17B7, HSP90B1, HYAL1, ICMT, IDI1, IGFLR1, IGSF3, INSL4, ISOC2, JAM3, KLHDC4, LIG1,
LINC03040, LRP8, LRRC37BP1, LRRC45, LSS, MAD2L1, MAGED1, MANF, MAPK4, MBD3, MCM7, MEGF9, MEX3D, MGAT1, MGAT5B, MMAB, MPST, MPV17L2, MT-ND4, MT-ND6, MT1X, MTHFD2, MVD, MVK, MYH10,
MYH14, NABP2, NAGA, NAT9, NBPF3, NDUFAB1, NLRP2, NPIPA1, NPY1R, NT5M, NTS, OAT, ORC6, P3H4, PARP1, PBK, PCLAF, PCNA, PCTP, PDIA6, PDRG1, PEX16, PGAP3, PHACTR1, PIMREG,
PLEKHH3, POLB, PON2, PPM1N, PPP1R3F, PROS1, PTMA, PTP4A3, QARS, RALBP1, RECQL4, RGCC, RMI2, RNF145, RNF157, RP11-315D16.2, RP11-490H24.5, RP11-568K15.1, RP11-864I4.1, RP11-903H12.5, RPL10A, RPL22L1, RPP14, RUMY1, SAPCD2,
SCD, SLC1A4, SLC25A6, SLC37A4, SLC39A7, SLC67A1, SLC9A6, SMN2, SNRNP25, SNRNP70, SPATA33, SPC24, SPCS3, SPTLC2, SPTSSA, SQLE, SREBF1, SRSF2, SRSF7, STC1, TCAF1, TCF19, TCTN3, TEDC1, TENT5A,
TGOLN2, THEM4, THEM6, TIPE1, TM4SF20, TM7SF2, TMED7-TICAM2, TMEM107, TMEM143, TMEM18, TMEM37, TMEM47, TMEM53, TMEM9, TMEM97, TMTC4, TMX1, TONSL, TRAK2, UBE2T, UXS1, VSIG10L, ZBED1, ZNF324B, ZNF76

Down-regulated or lower (250):
AATF, ABLIM3, ABTB2, ABTB3, ACOT9, ACTN1, ADAMTS16, ADM, AGPS, AGRN, AHNAK, AHNAK2, AL928654.7, AMER1, AMOTL2, ANK1, ANXA3, ARHGAP23, ARRDC4, ATF3, ATF7, AUP1, AVPI1, AXL, BCOR,
BEND3P1, BHLHE40, BIRC3, C19orf33, CASC3, CCL2, CCN1, CDC42EP2, CDH4, CDK17, CDS2, CDV3, CLDN1, CLIC1, CLIP4, CMTM3, COL4A1, COL4A2, COL7A1, CPA4, CPNE1, CRIP2, CSRNP1, CYP24A1, DAGLB,
DCUN1D3, DENND3, DESI2, DLK2, DPF2, DRAM1, DUSP1, DUSP3, DUSP5, DYNC1H1, EDA2R, EFEMP1, EGFR, EIF6, ELFN2, EMP1, ENC1, EPHA2, EPHB2, EREG, ETS2, EZR, FAM131C, FBXO10, FBXO28,
FERMT2, FHL2, FJX1, FLII, FLNA, FLNB, FOSB, FOSL1, FOSL2, FRMD6, FSTL3, GATA6, GEM, GLIS2, GNG12, GNG5, GPRC5B, GRB7, GSE1, GTPBP1, HECTD3, HIF1AN, HIPK3, HKDC1, HSPG2,
HUWE1, IDS, IER5, IFFO2, IGDCC4, IL6R, ILK, INHBB, IRAK2, IRF1, ITGA3, ITGB4, JMJD6, JUN, KBTBD6, KIRREL3, KLF10, KLF11, KLF4, KLF6, KRT10-AS1, KRT4, KRT6A, LAMC2, LASP1,
LGALS3, LGALSL, LIFR, LONRF2, MAPK8IP1, MATN2, MAZ, MB21D2, MED12, MED15, MEF2D, METRN, MICAL2, MICALL1, MIDN, MINK1, MLPH, MMP24, MN1, MYEOV, MYO1C, N4BP3, NAV2, NECAP1, NEDD9,
NEO1, NFKB2, NIPAL4, NOCT, NOP2, NOTCH1, NOTCH2, NR1H2, NUAK2, PALM2AKAP2, PARD6B, PAWR, PDLIM7, PEG10, PER1, PER2, PFN1, PLEK2, PLXNB2, POLR2A, PPP1R11, PPP1R15A, PPP2R5A, PPP6R1, PQBP1,
PRR13, PSG4, PTPRF, PVR, PXN, RAB32, RARA, RBPMS, RBX1, RGS20, RHOA, RHOB, RIC1, RIN1, RIN2, RNF149, ROR1, RPL9P32, RRP12, S100A11, SAMD4A, SEC14L1, SERPINE1, SF3A1, SH2D5,
SH3BGRL3, SIPA1L3, SLC48A1, SMAD3, SPEN, SPRY2, SQSTM1, SRPX2, SSBP2, SSU72, STK32B, STRADB, STX1A, SULF2, SUPT5H, SYNPO, TAP1, TFPI2, TGFB1I1, TJP1, TMEM265, TNFRSF10D, TPRA1, TRAPPC14, TRIB1,
TRIO, TRMT1, TRNP1, TUBA4A, UBC, UBR4, UGCG, USP53, VAT1, VLDLR, VSIR, WASF2, WDR1, ZBTB4, ZBTB40, ZC3HAV1L, ZNF185, ZNF319, ZNF469, ZNF532, ZNF655, ZNF678, ZNF90P3, ZNFX1, ZYX

Set: Depleted Rplp1 Rplp2 Denv GSE133111 1
Study: GSE133111
